FGFR3 knockdown human GSE41035 sample 1946
Homo sapiens, Enrichr library Gene Perturbations from GEO

Study: GSE41035
Set type: genes differentially expressed after knockdown, knockout, mutation or overexpression of the named gene
Resource: http://www.ncbi.nlm.nih.gov/geo/

Up-regulated or higher (325):
KIAA0485, BPIFB1, MIA2, COL16A1, CLDN5, LHX8, NDN, THAP9-AS1, GPT2, AKR1C2, MMP1, LOC100510649, LMBRD1, PTPRM, KAAG1, GABRE, SYT6, MRPL39, SORD, LCN2, ANKRD1, FGF13, INPP4B, CCZ1B, ZNF83,
IL7, C1ORF134, NCF4, IZUMO1, GNL2, ZNF23, TERB2, IFNA8, TTC14, DGKI, DMRTA1, SACK1C-AS1, DUSP10, LOC284513, GADD45A, CEP162, GK5, LINC00327, AASS, PLPP3, ARID3B, PRPF38B, NAP1L2, GALM, HAND2,
CAPNS2, LOC284600, PMS2P9, PLGLB1, MAMDC2, HSD17B2, HSPBAP1, TRAPPC10, LOC646903, LOC100128288, ZNF229, PRSS27, ZNF613, ZNF37BP, F5, TRMT13, TUBE1, STK24-AS1, CHAC2, GAN, RNPC3, RNASE7, TLCD2, CCDC9B, MPHOSPH6,
LOC100272216, C17orf75, PNISR, ANKRD36, PIWIL1, LOC100129406, ZNF283, LOC100131541, ACAD11, MIR181A2HG, MORN5, PSMB7, PTPRK, TMEM270, FBXL2, PTPRR, GPCPD1, LOC114224, HEPACAM2, FSCB, SAMD9, APOA4, DEFB107B, PILRB, AOC1,
ZNF404, LOC100287024, SLC24A5, BTAF1, SYTL5, ACSL1, H1-2, CDH5, TMEM268, PPDPFL, DPH7, CBX3P2, SLC20A1, FGG, TMEM26, LOC100506831, MC1R, LOC100506348, DNAAF2, SLC25A25-AS1, SLC6A14, FAM3C, LOC100510377, CCDC69, SOX9,
TCIM, LOC158402, RBM14-RBM4, PADI3, LOC100507375, CEACAM6, SLC35B3, NUP58, LOC648556, MYO9A, LCA5, PELI1, TIGAR, CUX2, LOC285147, BST2, LOC100509558, JPX, SDR16C5, MAGEA6, NSMCE4A, ARMC8, TAPT1-AS1, NAIP, FLJ32255,
MGC12488, GP6, TOP6BL, KCTD21, ASIC3, LRRC1, RRN3P3, DYDC1, LOC100128868, RNFT1, HNRNPU, LOC283588, STEAP1, PTPN13, FRK, CLEC1B, NUAK1, GNG4, PAN3-AS1, MAGEB6, CDR1, MICAL2, ALAS1, NT5E, NAPEPLD,
AMY1A, AHSA2P, MGAM, BBS12, FLJ36848, SUZ12P1, LOC145474, TMEM267, LOC286087, GPAT3, GTF2H2B, IGDCC4, CYP4F11, NLRP4, ADRA2C, HOXD12, RASSF6, LYSMD2, H2BC4, VMP1, ZGPAT, SRSF4, LOC284009, DMBT1, DNAJC15,
OLFM4, DAPL1, LOC441666, LOC200830, GRIPAP1, PRAC1, OTUD6B, RSPH10B2, ANKS1A, KCND2, ABCA12, THAP5, FASTKD1, LOC494150, EFCAB3, RASGRP1, IQCF5, ADGRD2, ATAD3C, CYCS, DENND5A, ASAP1-IT2, APCDD1, C1orf226, CSF2RB,
GRHL3, AMY2B, FAM230C, LINC02905, ZNF165, PRM2, AFAP1L2, LOC100288675, SOX5P1, GPATCH11, SLC1A6, ORM2, F3, LOC149401, MTCP1, PLEKHS1, HEATR3, ADH1A, DNAJC28, MALAT1, USP3-AS1, RPE, LCTL, PPT2, POMT1,
PLEKHH1, EID2B, RBP2, THAP1, SMIM13, KBTBD8, ARL17B, H19, ZNF462, PLAT, TSPY4, AIM2, XRCC2, NPIPB3, FLJ41455, TSLIG3A, LOC100132147, LOC100505685, ZNF808, CCDC196, LOC100507153, MMP13, FOXL2, SLC19A4P, CENATAC,
LINC01082, COL9A3, MUC16, CHUK, ZNF302, ICAM4, LOC100133660, PCK1, WNT5A, MAP10, JSRP1, NBPF1, INHBA, EPSTI1, TTC13, IGLC1, S100A8, LOC102724927, RPGR, N4BP2L2, MIGA2, SLX4IP, DKFZP586B0319, EXOC8, THOC1,
UMODL1, EXOC3-AS1, C5AR1, PANK2, TMSB15A, LOC100505729, CPEB4, FRG1BP, EFEMP1, OFD1, CDC42-IT1, ACOXL, MTPN, COX20, LOC100506395, SPTSSB, LOC100286909, LOC100506718, MIR4296, LRRD1, PHF5A, LOC101927286, LIPG, YEATS4, LOC100131607

Down-regulated or lower (275):
A1CF, ABTB3, ACOT6, ADCYAP1R1, ADGRD1, ALDH3A1, AMHR2, ANHX, ANKRD6, APOA1, ARHGEF6, ARMCX2, ARMCX3, ARMCX6, ARSG, ART5, ASIC5, BDH2, BEX4, BFSP2, BMP10, C16orf54, C1orf220, C1RL, C22orf23,
C4BPA, CACNA1F, CADM3-AS1, CALB1, CBY3, CCL26, CCNP, CD109, CD1C, CD72, CERCAM, CGA, CHIT1, CLCA4, CLIP3, CNN3, COLEC12, CRB1, CRISP3, CSAG3, CST7, CTB-174D11.1, CXCR1, CYP2F1, DEPDC1-AS1,
DIO2-AS1, DISC1, DNAJB8, DPEP2, DPH3P1, DPP10-AS1, DPY19L2, ELFN1, ENTREP1, EPHA7, ESRG, EVA1A, F13A1, F9, FABP5, FAM229B, FAM238C, FGF13, FRAS1, FRMPD2B, GABRR1, GHDC, GLTPD2, GPR158, GPR21,
GPR34, GPR85, GPX3, GSC, H1-8, H2BC8, H4C10P, HBQ1, HCK, HCLS1, HDX, HERC5, HMHB1, HMX2, HOXB2, HSD17B3, HTR2C, ID1, ID2, ID4, IFI27, IFI30, IFI44L, IFI6, IGFBP2,
IGSF21, IL13RA2, KCNN2, KIAA1210, KRT33B, KRT82, KRTAP5-AS1, LCT, LGALS1, LGR5, LINC00470, LINC00543, LINC00921, LINC01103, LINC01214, LINC01289, LINC01432, LINC01590, LINC03124, LIPE, LMNTD2, LOC100128727, LOC100128909, LOC100129620, LOC100130219,
LOC100287105, LOC100289436, LOC100505478, LOC100505501, LOC100505697, LOC100505711, LOC100505716, LOC100506088, LOC100506231, LOC100507123, LOC100507277, LOC100507596, LOC101927151, LOC101927657, LOC101928222, LOC101928333, LOC101928516, LOC101928767, LOC101928909, LOC101928940, LOC101929384, LOC101929680, LOC149351, LOC157562, LOC200772,
LOC283674, LOC283737, LOC284788, LOC286083, LOC375196, LOC541473, LOC643549, LOC728613, LRRC32, LRRK1, LRRN1, LY96, MAP2, MARVELD1, MAST1, MDK, MGC2889, MLC1, MT1H, MT1HL1, MT1X, MT2A, MUC19, MYH16, MYO18A,
NAP1L5, NECTIN3, NEUROD6, NIBAN1, NID1, NME4, NPFF, ODAD3, OR2H4P, OSR1, OXGR1, OXT, P2RX7, P2RY8, PCDHA9, PCDHB7, PCP4L1, PDGFD, PDYN, PERM1, PGBDF, PGLYRP3, PIK3C2G, PITRM1-AS1, PLAGL1,
PLEKHH3, PLSCR4, PLXNB3, PNPLA7, PNRC1, PODXL2, POFUT4, PPBPP2, PPP1R14A, PPY, PRAMEF12, PRM1, PROK1, PSORS1C2, PTX3, PYCARD, RASA4B, RBM11, RBM34, REG1CP, RNASE6, RNF208, ROBO1, RPS4XP6, RRAGD,
RSPH14, RYR1, S100A4, SCAMP4, SCAMPER, SECTM1, SERPINH1, SERTM1, SFTA1P, SHANK1, SHISA6, SLC16A9, SLC22A14, SLC35G2, SLC5A11, SLC6A12, SLC7A10, SLC7A3, SMAD9, SMIM1, SMKR1, SPATA4, SPATA41, SPMIP8, STARD8,
STATH, SYNPR-AS1, TAC3, TBC1D27P, TCEAL8, TEX19, TMC4, TMEM132D, TMEM139, TNFRSF8, TP53, TRBV27, TRIP6, TTTY11, TTTY15, UBE2E2, UCP2, UGT2A2, VENTX, WLS, XKRX, YBX2, ZBTB16, ZDHHC8BP, ZNF582
